Silenced gene: SRD5A3
Species: Homo sapiens
Database: CM4AI KOLF21J CRISPRi Gene Perturbation Atlas, Harmonizome

Up-regulated genes (234):
IGFL2, TAS2R19, CRHBP, TCAP, IRX1, PRDM13, CLEC14A, TMEM68, CACNG3, PIK3C2G, ABHD15, CDKL3, MLANA, LILRA6, RPF2, TLE1, F2, SOX21, MAGEA12, ADCY4, CEACAM8, GOLGA7B, SLC13A5, SIGLEC5, WDFY1,
POPDC2, ASB4, SLC18A3, FBXO47, FETUB, OLIG2, FIBIN, NHLH2, THBD, LRRC43, PATE2, DUSP10, COA6, AKAP14, TIGIT, CCDC125, C1orf185, GLRA3, SCN9A, PTX3, MYH15, CFB, ART5, PVRIG, TBC1D10C,
CHL1, EOMES, CRYGB, CACNG2, GRAP2, OR52N4, RAD21, CLEC4D, ARR3, HTR6, GMFG, GOLGA8T, PDE4D, APOB, SLC41A3, FCRLB, MYBPH, TMEM156, OLIG1, ZNF596, PLAAT4, TBATA, RASGRF1, CEBPA, MTTP,
NRG4, CD1D, ANTXR1, ZNF562, SCGN, MAOA, THSD8, BTG4, LTF, KCNU1, MST1R, CELA2B, IL40, ILDR2, TRIM77, OTOF, MICB, CCN5, NTNG2, CCNA1, ARID2, ZNF605, ACER1, STAB1, NPM2,
GRK4, GLYATL3, CLEC12A, PRCC, C1QTNF7, ZFYVE21, UVRAG, A3GALT2, DHH, LMOD2, CAMK1G, OSR2, NT5DC4, ACADL, MROH5, MSC, R3HDML, HARS2, KYAT3, HEXIM2, ZFP2, ASCL2, SLC1A7, OR52H1, CAPSL,
ODAD1, MS4A14, GOLGA8M, C10orf105, PPP1R27, ZBTB47, H2AP, LSMEM1, AZGP1, DCAF4L1, FADS6, PANO1, PGBDF, LOC102723971, RGS4, SLC52A1, ERAS, RHEX, CWH43, PCDHGB5, KLHL6, ASB15, SUMF2, NPIPB9, HAVCR1,
CNDP1, LST1, ROPN1L, CYP2F1, ZNF436, PTH2, HES4, ZNF714, TCHHL1, PCYT2, ATAD1, APOL1, SLC46A3, ST7, LAMP3, DPF3, TBX6, SCNN1G, GIPC3, MS4A4A, SLC35E1, CNTN6, NOP10, ESR1, P2RX7,
GALNT14, SLC2A2, SERINC4, TMEM176A, PGAM1, SKA2, SHISA2, MTIF3, ORM1, RHOBTB3, RANBP3L, RWDD1, ZNF704, LINC02798, GCM1, CARM1, IER5L, TBX3, STKLD1, GGTLC1, ALG10B, SLC6A2, KCNE1, RAB36, SPINK4,
MFN2, C1orf105, TTLL8, GNAT3, CIMAP2, TNFSF4, PTGIR, TRADD, PRSS33, PKD1L1, SHROOM4, MYL11, PACSIN3, ANKRD53, OR5A2, TTC16, SEH1L, UTS2, R3HCC1, SMIM41, DRD2, SRD5A1, TMEM132E, SP6, CLIP4,
ITIH2, FIGN, GUCY2F, SLC2A5, RBIS, OR4E2, POU3F2, CSTA, FSAF1
